Gene set: PVR
Species: Homo sapiens
Database: Harmonizome dataset LINCS L1000 CMAP CRISPR Knockout Consensus Signatures
Description: poliovirus receptor. The protein encoded by this gene is a transmembrane glycoprotein belonging to the immunoglobulin superfamily. The external domain mediates cell attachment to the extracellular matrix molecule vitronectin, while its intracellular domain interacts with the dynein light chain Tctex-1/DYNLT1. The gene is specific to the primate lineage, and serves as a cellular receptor for poliovirus in the first step of poliovirus replication. Multiple transcript variants encoding different isoforms have been found for this gene. [provided by RefSeq, Oct 2008] (NCBI Entrez Gene Database, 5817)
Link: https://ncbi.nlm.nih.gov/gene/5817
Set type: gene perturbation
Association: gene-gene associations by differential expression of gene A following perturbation of gene B
Measurement: gene expression by L1000 assay

Increased expression (250):
ZNF589 LSM5 CHP1 SCUBE2 PLN NVL NUDT4 BPHL ESR1 SERPINF1 LCP1 HLA-DQA1 BCHE RGS10 TLCD3A PHLDA2 PLK1 SORL1 GREB1 NFKBIE CASP10 ACP3 HAL STK10 MAFB
MLPH SHTN1 SORD DEGS1 RNASET2 DIP2C CUX2 EGR3 PLOD2 IGF2BP3 AQP9 IRS1 ACTG2 MMP9 MICAL2 LTB IFITM1 PLAU SLC43A3 HSD17B6 PCCB CDCA4 SHROOM2 PON2 TBC1D9
TACSTD2 STEAP1 HHEX ACP5 CTSH PPP1R13B SERINC5 HGD UCP2 GGCT BTK DCXR IFI16 PDZK1IP1 TIMM9 FZD5 ARG1 WFDC1 BID RIPK2 TARP MYO1B FILIP1L RNF144A RARRES2
PTGER3 CTSC OSBPL10 CDK5R1 SCGB2A1 RIN2 RAB38 GPNMB CTSK ARG2 BAG3 IL10RA TOX3 ASRGL1 EPCAM COL10A1 HOXB6 PYCARD RAD23B DPYSL3 DIO1 RAB20 CDH1 MUC4 ESRP1
SCNN1A IGF1 DMTF1 THBD MTUS1 MRS2 BIK TNFSF4 BTG2 FCER1G MYH10 CTSV CD27 CITED2 PNN MLXIP MKNK2 CXCL9 TMEM35A CTSB CORO1C GYPC CTSS ABCA12 DAAM1
FOXO1 NAV2 SEC61G CELSR2 SMPDL3A SVIL CHD9 MAD1L1 HSD11B1 TFAP2C DPP4 TRIM22 DSC1 KMO CSGALNACT1 ESRP2 MCUB MAN1C1 IRF8 RREB1 GABBR1 PIK3CD CHN2 WASHC4 AKAP12
FBP1 VCL LORICRIN SC5D LY96 PDGFC GNMT PNPLA3 HOMER2 BLNK DCPH1 GREM1 ANXA9 PSPC1 CD4 GM2A MPHOSPH8 OSBPL11 CD99 TADA2A FHOD3 PCNA SLC25A13 PHF20 RESF1
LST1 COBLL1 CYP2A6 MRPL57 CAMP MPDZ SLC5A6 CXCL13 REEP5 LUM AEBP1 MYO1C GPRASP1 ISG15 GCHFR CD53 LPP MMP12 SLC25A12 ANGPTL2 TM7SF2 NUP210 RDH11 NXN IL32
MOAP1 TYROBP FCGR2B SASH3 NOX4 EPPK1 RUFY3 KCNN2 POLR1D SLC35E2B KRT2 VNN1 DHTKD1 SPTSSA VAMP1 CD79A CST1 ASPN EIF5A LCN2 PRKCB AKR1B1 EXPH5 PDLIM3 RGS17
PDZRN3 NT5E LAMC2 CYRIA KRT1 DENND1B ZFP36L1 CDSN SLC7A7 EHD1 CLMN VAMP8 SPPL2B CRYBG3 GALNT3 P2RY13 APOC1 TRAF4 PTPRZ1 MORC4 RNF167 BIRC3 FAIM LIPT1 CNN1

Decreased expression (247):
CLU, BEX1, MAGEA3, PENK, MYBPC1, KRT7, S100P, FHL1, SNAP25, MEF2C, KRT14, RB1, EREG, GPC3, SCRG1, DKK1, PTN, FBN2, CXCL5, DLK1, LOXL1, TAC1, HMGCS2, UCHL1, NTRK2,
AKR1B10, FABP4, APOLD1, KRT13, TIMP3, FKBP11, LMO2, GATM, FGFR3, GRIA2, MAL, GNAS, MEOX2, PRR7, DHRS2, AREG, TSPO, CD9, ITM2A, FBLN5, MEN1, LGR5, ELN, XYLT1, CDH2,
FOXG1, CD69, AKR1C3, EEF1A2, TTN, PNMA2, KLF2, SPINK1, PPP1R3C, RCAN1, EMP1, CCP110, PCOLCE2, PRSS12, PLPP3, MELK, STC2, SERPINE2, CLDN10, MACROH2A2, KRT6A, OXTR, KRT19, LIMCH1, PRUNE2,
MT3, CLEC3B, FOLR1, APLP1, ADI1, SOX9, CRYAB, ACSL4, KRT5, ALDH3A1, ACTA1, PLCB1, FGF9, HEY1, PROM1, VWF, GPX3, TNNT1, ANGPT1, TSPAN7, AQP1, FABP7, CA12, S100A8, SERPINB5,
TNFAIP6, MAGEA12, ISYNA1, AQP4, PSCA, EMX2, MFAP4, ZFHX4, SPINK2, PRR16, SERPINB2, SDC4, PKIA, NDRG4, VIM, ADD3, TCEAL9, VCAM1, DRC9, RABAC1, TNNI1, TCF4, TLE4, LGALS1, SLPI,
TUBA1A, ARPP21, ADIRF, MGP, IGFBP6, CDK2AP1, CD59, LPAR1, RPS5, ASPH, NFASC, ETFB, EFNB2, ACSL5, NPR3, RCBTB2, IGFBP2, ALDH3B1, ID1, FAM216A, PDK4, KLHL41, SEL1L3, LRBA, PIP5K1B,
UAP1, SELENOW, SYT1, DEPP1, PODXL, FOXD1, MYL1, NTS, YEATS4, PAPSS1, CD34, ASS1, ATF3, ADAM12, MYOT, SLN, NETO2, GPM6A, PPBP, SEPTIN10, SUB1, ADAMTS1, TNNC2, SLC38A1, PLAGL1,
FMO2, KRT6B, SLC26A3, JAM3, IGFBP5, SIPA1L1, CHMP2A, NDRG2, FSTL1, MYH2, MAB21L1, FAM107A, DSP, MMRN1, PRSS3, PFKM, MBOAT2, GFAP, EFHD1, TPM3, TWIST1, SPRR3, DYNLL1, PPP2R2B, EPB41L1,
COL9A3, SRC, CHI3L2, SELE, SEPTIN11, BAALC, ALDH1A2, KRT16, MYL2, PGAM1, MAGEB2, PLCE1, CXCL12, MET, PAPPA2, PDGFRB, PDE4DIP, CHMP4A, PBX1, BTBD3, SOX11, LSM4, CYC1, MYL11, HSPB7,
EDN1, RBM34, SLIT1, TNNI2, EML3, HSPB6, MAP7, TNNC1, TTYH1, ENPP4, CHGB, RECQL, PITX3, AGT, GABRP, UBE2M, TIMM17B, ADAMTS5, CALR, FCER1A, PCK1, MFAP5
